Organism: Homo sapiens
Source: Enrichr library LINCS L1000 Chem Pert
Set type: genes differentially expressed after treatment with a drug or compound
Resource: https://clue.io/

Up-regulated or higher (47):
- CDC14A (cell division cycle 14A)
- DNAJC6 (DnaJ heat shock protein family (Hsp40) member C6)
- ZNF787 (zinc finger protein 787)
- CLDN7 (claudin 7)
- DTL (denticleless E3 ubiquitin protein ligase adapter)
- NOTCH1 (notch receptor 1)
- CCDC91 (coiled-coil domain containing 91)
- HOMER2 (homer scaffold protein 2)
- ERLIN1 (ER lipid raft associated 1)
- ARHGAP33 (Rho GTPase activating protein 33)
- ANGEL2 (angel homolog 2)
- CDHR1 (cadherin related family member 1)
- HSP90B1 (heat shock protein 90 beta family member 1)
- SYNGR3 (synaptogyrin 3)
- INVS (inversin)
- FOXC2 (forkhead box C2)
- EN1 (engrailed homeobox 1)
- ADH5 (alcohol dehydrogenase 5 (class III), chi polypeptide)
- ZNF586 (zinc finger protein 586)
- IL15 (interleukin 15)
- DICER1 (dicer 1, ribonuclease III)
- ZRSR2 (zinc finger CCCH-type, RNA binding motif and serine/arginine rich 2)
- CTF1 (cardiotrophin 1)
- APOE (apolipoprotein E)
- PTK2B (protein tyrosine kinase 2 beta)
- EPS15 (epidermal growth factor receptor pathway substrate 15)
- HUS1 (HUS1 checkpoint clamp component)
- FAM53B (family with sequence similarity 53 member B)
- PTGDR (prostaglandin D2 receptor)
- ZSCAN12 (zinc finger and SCAN domain containing 12)
- CYLD (CYLD lysine 63 deubiquitinase)
- TGM2 (transglutaminase 2)
- XK (X-linked Kx blood group antigen, Kell and VPS13A binding protein)
- BSPRY (B-box and SPRY domain containing)
- LAP3 (leucine aminopeptidase 3)
- KLHL21 (kelch like family member 21)
- HSPH1 (heat shock protein family H (Hsp110) member 1)
- MELK (maternal embryonic leucine zipper kinase)
- C5 (complement C5)
- RNF34 (ring finger protein 34)
- IGHM (immunoglobulin heavy constant mu)
- CORO1A (coronin 1A)
- TMEM258 (transmembrane protein 258)
- SORBS3 (sorbin and SH3 domain containing 3)
- ZNHIT3 (zinc finger HIT-type containing 3)
- NREP (neuronal regeneration related protein)
- ARHGAP35 (Rho GTPase activating protein 35)

Down-regulated or lower (19):
- ABHD2 (abhydrolase domain containing 2, acylglycerol lipase)
- ADO (2-aminoethanethiol dioxygenase)
- APMAP (adipocyte plasma membrane associated protein)
- ARHGAP25 (Rho GTPase activating protein 25)
- ASPH (aspartate beta-hydroxylase)
- BCAT1 (branched chain amino acid transaminase 1)
- BLK (BLK proto-oncogene, Src family tyrosine kinase)
- BTBD7 (BTB domain containing 7)
- CALM1 (calmodulin 1)
- CCDC144A (coiled-coil domain containing 144A)
- COPB2 (coat protein complex I subunit beta 2)
- FAM120A (family with sequence similarity 120 member A)
- GNL3L (G protein nucleolar 3 like)
- HDGFL3 (HDGF like 3)
- ING1 (inhibitor of growth family member 1)
- LSM14A (LSM14A mRNA processing body assembly factor)
- PLS1 (plastin 1)
- SMNDC1 (survival motor neuron domain containing 1)
- ZNF83 (zinc finger protein 83)

Gene list: CPC010 VCAP 6H-k784-3188-10.0
